Organism: Homo sapiens
Source: Enrichr library L1000 Kinase and GPCR Perturbations
Set type: genes differentially expressed after knockdown, knockout, mutation or overexpression of the named gene
Resource: https://clue.io/

Up-regulated or higher (300):
A4GNT, AAR2, ABCC9, ABTB2, ACE2, ACKR5, ADAM8, ADCY9, ADRA1A, AIPL1, AKIRIN2-AS1, ALK, ANGPT2, AP3B2, APLP1, ASCC1, ASCL3, AVPR1A, B3GALT5, B3GNT3, BAG6, BPESC1, BTG4, C14orf93, C8orf44,
CACNA1E, CAMSAP2, CD300C, CDADC1, CDC16, CEBPD, CHAT, CHMP1B, CHRNA1, CHRNA4, CHRNB4, CIAO3, CLDN18, CMKLR1, COPS7B, CPLANE2, CPNE1, CTAGE11P, CTIF, CTSL, CXXC4, CYFIP2, CYSLTR2, CYTH2, DACT1,
DAXX, DCAF13, DDX27, DDX60, DHX16, DHX34, DIP2A, DIXDC1, DLGAP1, DMAC2L, DNAAF8, DNAJB9, DOC2A, DOCK3, DRC3, DRICH1, DUSP11, EBLN2, EDA, EIF2S3, EIF3M, ENOX2, EPB41L4A, EPS15L1, ERC1,
ERCC1, ETV6, EXOC7, FAM106A, FAM163A, FAM215A, FARP2, FARSA, FBXL12, FBXO46, FBXW10B, FGF16, FGF5, FICD, FLJ11710, FLJ20712, FOXH1, FOXO4, FRAT1, FRYL, GABRA4, GAS8-AS1, GATD3, GCGR, GCN1,
GFM1, GLI2, GPER1, GPR85, GRM6, GRM8, GRPEL1, GUCY2F, H2BC13, H4C7, HCCS, HCG4B, HES2, HOXC10, HOXD9, HS6ST1, HTR1A, IFNA14, IFNA4, IFT57, IGSF9B, IL1B, IL21, IL23A, INTS3,
ITFG2, KCNB2, KIAA1654, KIF17, KIF25-AS1, KLF17P1, KLHL18, KLKB1, KRT84, LAD1, LARGE1, LATS1, LCOR, LDLRAD4, LIMK2, LIN37, LMAN2, LMNA, LOC100130741, LOC100131532, LOC100287483, LOC284244, LOC51145, LRFN3, LRRC3,
LRRN2, LSM14A, MAB21L2, MAB21L4, MAGEB1, MAGEB3, MAML3, MAP1B, MASP2, MAST1, MED14, MGAT3, MGC2889, MID2, MMP15, MMP24, MOK, MTA1, MTERF3, MTNR1A, MYCNOS, MYL4, MYO7A, MYO9B, NACAD,
NAP1L4, NCOA3, NEUROG3, NFATC4, NGDN, NOP16, NOS2, NOX3, NPFF, NPY4R, NR1I2, NR5A1, OAS2, OR10H2, OR11A1, OR2J2, OR7A10, OR7A17, OR7C1, PAIP2B, PAK1, PAX7, PCDHGA11, PCDHGB5, PCDHGB6,
PDCD11, PDX1, PEX5L, PFDN4, PFKL, PLAAT2, POU5F1P4, PPARD, PPM1E, PROC, PRR14L, PSMA7, PTAFR, PVT1, RAB11FIP3, RAB3GAP1, RGS12, RNF17, RPL10, RPS6KA6, RXRG, SAG, SAP30BP, SCAMP5, SEC14L3,
SEMA4F, SEPTIN6, SIK3, SIX6, SLC19A4P, SLC25A42, SLC2A4, SLC66A3, SLC7A4, SLIRP, SLIT3, SLTM, SMARCAL1, SNRK, SOX13, SRD5A2, SUGP1, SUPT20H, SUPT3H, TACR1, TAF1C, TAF7, TAS2R1, TBC1D8B, TBKBP1,
TBL1Y, TBX4, TCF25, TCL6, TECTA, TERF2, TGIF2, TIAM2, TMEM208, TMEM238L, TMEM8B, TMPRSS5, TNMD, TP73, TRAF5, TRAPPC10, TRAPPC12, TRIM15, TRIM52, TRIP11, TRMT1, TRPV5, TSPY1, TTC9, TTLL4,
UFL1, UPF1, USP11, VAV2, VENTXP1, VEZT, WARS2, WNT11, WSCD2, WWP2, XIAP, ZC3H15, ZDHHC13, ZFP2, ZFYVE9, ZKSCAN3, ZKSCAN8, ZNF12, ZNF195, ZNF204P, ZNF212, ZNF222, ZNF224, ZNF442, ZNF576

Down-regulated or lower (300):
AAMDC, ABCB1, ABHD10, ABI2, ACKR2, ACSM1, ADPRH, AGFG1, AKR1C2, AKR1C3, ALPI, ANKRD40, ANTXR1, ANXA2P1, ANXA2P2, ANXA7, APOL6, ARHGAP11A, ARK2N, ATP11A, AZI2, B4GALT4, BAG1, BBS4, BCAP29,
BCKDHB, BEAN1, BFSP1, BRIX1, BTNL8, BUD31, BZW1, C2CD5, CACNA1A, CACYBP, CAMK4, CAMKK2, CATSPERG, CBL, CCDC57, CCT4, CD160, CD3E, CD81, CDC25A, CDC27, CDK10, CDSN, CEBPA, CENPN,
CENPS, CEP55, CHEK1, CHRNB1, CIAPIN1, CLEC3B, CMPK1, CNGB3, CNR2, CNTLN, COPS8, COX16, COX8A, CRYGC, CSK, CSN3, CSRP1, CST8, CYP20A1, CYP2A7P1, DCAKD, DENND6B, DNAJB12, DNAJC16, DNAJC9,
DNM1L, DPH5, DR1, DSCC1, DSG1, DUSP22, DYRK1A, E2F8, EDA2R, EEF1A1, EEF1E1, EEF1G, ENDOU, ERO1A, ESRRB, EXOSC4, FECH, FGF1, FLT3LG, FOLH1B, GABPA, GALNT10, GAPDH, GAPVD1, GCNT2,
GDE1, GDI2, GJD2, GLE1, GNAI3, GNPDA1, GPR45, GSTM4, HADHA, HS2ST1, HS3ST3B1, HSD17B11, HSDL2, HSPB1, HYDIN, ICMT, IGHG1, INCENP, INKA2, IPO7, IRS4, IRX4, ISCA1, JADE2, KANSL3,
KCNC3, KCNN1, KIF18B, KIR3DX1, KRT23, KRT38, LGALS1, LIMD1, LIMK1, LINC01963, LLGL1, LMAN1, LMTK2, LOC100131298, LOC100506571, LPO, LSM5, M6PR, MAP1LC3C, MAP2K3, MAPK1IP1L, MBIP, MBL1P, MBNL1, MFAP3,
MISP, MMP27, MPRIP, MRPL48, MRPL49, MRPS10, MTARC1, MTMR12, MTMR2, MTMR3, MXRA7, NAA50, NAAA, NACA2, NDC1, NEK4, NEURL1, NF2, NKX6-1, NMT2, NNMT, NPLOC4, NR2C2, NR2F2, NSL1,
ONECUT2, OR1F1, OR1G1, OR2H1, ORC5, OTUD7B, OXA1L, P2RY13, PCLAF, PDGFB, PGAP6, PGRMC1, PHAF1, PHTF2, PIGC, PLA2G15, PLSCR4, POLR3F, POU3F1, POU4F3, PPP1CC, PPP1R12A, PPP1R7, PPP3CB, PRAMEF11,
PRIM2, PSMB7, PSMC3IP, PSMG2, PTRH2, PUS7, PVR, PYGL, RAB27B, RABL3, RAP2B, RBL1, RBM48, RCHY1, REEP4, RGS11, RGS14, RNF10, ROS1, RPA2, RPL12, RPL13A, RPL21, RPL23A, RPL23AP7,
RPL27, RPL30, RPL31, RPL32, RPL34, RPL41, RPL6, RPLP0, RPLP1, RPRD1A, RPS10, RPS12, RPS18, RPS29, RPS3A, RPS4X, RPS6, RRH, RRN3P1, RRP7A, S100A6, SAGE1, SCARB2, SHMT1, SIRPB1,
SLC12A4, SLC12A5, SLC24A2, SLC35A3, SLC35F2, SLC39A1, SLC39A9, SLC9D1, SNIP1, SNRPA1, SPATA2, SRSF10, SSTR1, STRAP, STUB1, SUCLG2, SUMO1, SUOX, TAAR3P, TAPBP, TFG, TLK1, TMCO1, TMEM109, TMEM14A,
TMEM209, TNFRSF10C, TNFSF8, TNXB, TOP3A, TPI1, TRAM2, TRPM8, TSPAN14, TYMS, UBE2H, UBE2L3, UCHL5, UMPS, UNC13B, UPK3A, VDAC3, VIM, VRK3, WDFY3, WDR3, YEATS2, ZFX, ZNF197, ZSCAN12

Gene set: RET knockdown 96h A375
